# A-Vietnam-1203_CIP048_RG4-2004(H5N1)NS1trunc124_4day-MOI-10^4_None_GSE44445

Organism: Homo sapiens
Source: Harmonizome dataset GEO Signatures of Differentially Expressed Genes for Viral Infections
Set type: virus perturbation
Association: gene-virus associations by differential expression of gene following viral infection
Measurement: gene expression by microarray

Increased expression (299):
FGF21, PIK3CD, RBM34, STIL, KLRC1, TMEM183A, SOD2, CCR5, EIF1AD, GTF2F1, SLC8A1, ASCC3, LEPROTL1, TUBE1, GDF3, NSF, CRLF2, MITD1, ABTB3, AARS1, UBE2Q1, CXCL6, VCAM1, SYT8, IL10,
NCAPG2, ENC1, VPS54, TICRR, TLR2, MAD2L2, MACIR, YARS2, FBXO42, SHISA8, DCP2, DENND1B, CCDC18, CD177, PFKP, OTULINL, DCLRE1B, CREB5, PRSS50, LY86, ADAM17, XAF1, TMEM140, PLEK, NSD2,
AURKA, CNGB3, MALT1, DESI2, FBXL5, DPEP2, PLIN2, SNAP29, PSMD14, NASP, CYP19A1, MGAT4A, ECE2, TEX12, MSR1, SLC7A6, FABP7, IRF7, CARHSP1, GUSB, APOC2, BAAT, EIF2S2, CAPZA2, PRMT2IP,
CAMP, PTK6, TMEM207, NCOA7, FCGR2A, ACOT9, RNF114, SLAMF9, CLN8, G3BP2, SIRPB1, PLAA, PTPN2, TRPM8, SCYL2, SLC19A2, ZNF800, TOR3A, CARS1, PLA1A, MS4A7, AIF1, NAA20, GALNT7, EYA4,
DUSP28, PARP14, EVI2A, BATF, TGFBI, GTF2F2, SLFN13, PGF, HPX, CASP1, TOR2A, USP25, RNF121, GCA, KIAA0232, C1QC, CYSLTR1, SALL3, FPR2, FMNL2, RUMY1, TASL, SMC5, PLCL2, CSF2RA,
RNF213, CDCA8, DLGAP1, CXCL16, SP110, ITGAM, PSMG4, SYCE2, STEAP1, TRIM5, P2RY6, NR0B2, PANX1, NOM1, RAB8B, ATP8B3, CPSF2, CFB, MCAT, MYBL1, NAV3, TXNDC9, DDX60, FCGR1A, USP18,
LPCAT2, AZI2, CSTB, FES, CENPP, GBP5, TOX4, LILRB3, KIF5C, ETF1, VIPAS39, JPT1, FYB2, MYF5, PLAC8, QPCTL, COA5, HTR3B, ADGRG3, C2, GCH1, ACOT8, MOAP1, TAF5, ISG15,
ARRDC4, TPD52, AIDA, CD48, RP2, FAM110C, ZC3HAV1, FGL2, NMNAT1, NMT1, SNRPD1, NKRF, MAB21L3, CLINT1, CYTH4, SIGLEC1, BIRC3, ERI1, SYT12, TLR4, HK2, CASP4, TEP1, CAMK2D, PAX2,
MARCHF3, SLC25A31, PNO1, TMEM209, SLC11A1, CENPL, TAF12, XRN1, ADAMTS16, RNF139, ZNF536, PNPT1, ITGAX, NANS, FGD4, GIPR, UBA7, KLK3, POLQ, VCPIP1, NCKAP1L, ALOX5AP, TBK1, PIWIL2, TRIM25,
IFIT2, RBBP8, SDCBP, MASTL, CLVS2, CDC34, NECAP2, OAS1, NEMP1, RNF2, ASPM, NUP50, SLC27A2, TIMM22, ESF1, PSMB8, C3AR1, RBMX2, PAPPA2, RUFY3, INTS12, PSRC1, KIF18A, EXOC1, BOLL,
ASNS, SYCE1L, STYK1, RIPK3, RIOX2, RTP4, TCEANC, TMEM248, ARPC3, GINS2, CDC25A, TANK, PLK4, ARHGAP30, OR51B4, NKX2-8, PSME3IP1, NKTR, TMEM219, GOSR2, TIMELESS, NIPA2, CSTA, M6PR, SGCB,
SLFN12L, SUPV3L1, CPNE2, TDRD1, TRMT6, IFI16, DNAJC16, RLN1, CSMD1, HS3ST4, EID3, KIRREL2, MRPL47, LGMN, OAS3, CCL13, ARHGAP9, GDA, LTO1, MAD2L1, LGALS3BP, SLFN5, BNIP5, COX18

Decreased expression (300):
MBNL2 COLEC10 USP48 MOB3B ATXN1L FAT3 VEGFB KLHL7 RERE HGFAC ESRP1 MANBA PREPL BMP6 PNLIPRP1 PANK1 MSL1 ATP2B2 PRKCE GLI1 CNPY1 SORD SCN1A PRKAA2 DNAJB4
PLCXD3 PHC3 MOB1B GABRA4 FREM2 NAXE SF3B2 CPNE5 CPN1 NAV2 TRIM37 TSR2 WIPF2 KANK4 SMUG1 ATRN UNC79 UBR1 HECTD3 HSD3B1 MAP2K6 CLXN KIF1C EPB41L4A PEX7
FTSJ1 OSBPL6 ENO4 ETV5 SLC22A17 PLCE1 IQCE LCOR FOXO6 SCN3A NEK9 CCDC15 MECOM IFT140 FAM120B IZUMO4 EPB41L5 LIX1 ZSCAN18 EVPL HCFC1R1 PM20D1 NXPH1 NEGR1 CACNA1G
HPCAL4 VTN RTN3 NPNT GPR17 DCTN4 LTBP4 ZMYND12 DDX6 DNAI7 SYT5 BLTP2 XPR1 FMO5 ABLIM2 NEK3 TBX15 CYP39A1 RAB11FIP2 VTI1B PHTF1 LILRA5 GALNT4 ULK2 LCLAT1
IFT80 PXDN TDRD5 CDC14B PLEKHA5 BMPR1A TERF2IP KCNS3 OR6B2 TXNRD3 FAM3A SERINC5 RFTN2 YPEL4 POLR2M PLSCR4 ITSN2 FERMT2 NBR1 OXCT1 RAG2 MAGEB1 ARSA SPICE1 NETO1
FBXO30 RAB3GAP1 CCDC138 UTRN TNN SH3TC2 ZNF706 PELO DOCK7 TMCC3 MAP1LC3A GNG4 ADAM18 ZFR2 RPL38 EMB ESPNL NFATC3 MIA3 RBBP6 DBI C11orf87 NAP1L3 TMED6 MKLN1
TMT1A AHCTF1 NPR2 POSTN KLHL13 DAAM2 ALB CA10 CDH2 CTNNB1 UBE2H HP1BP3 HEG1 GABBR1 PLXNB1 ZNF667 SPTSSB GPR37 KCNC3 PCNX1 SEMA6A SMAD9 BAMBI AHNAK SCN9A
PCDHB3 TMEM117 CDHR2 SCRN3 ACRV1 MID1IP1 SLC4A5 RABL6 C7orf57 LSM14B LAMA2 MAP1LC3B ROBO1 RHOT1 BMX DENND2B ABHD14B ESYT3 DNAJA4 ADAM19 CLSTN2 DHX57 PLLP PKD1 PRELP
PODXL2 KCNQ5 BBOX1 TRIM2 NBEA MID2 TACC2 PROSER1 PAQR4 PPP6R3 CLIC5 TNFRSF19 LTBP3 ARHGEF18 ERBIN NOTCH3 KIT ACACA SYT17 ABCC6 ANO4 H2BC9 CLDN11 CCDC60 BRAF
PLA2G1B PROM2 MYPOP RHPN2 OAZ2 COBLL1 CDK8 PTPRM NRXN1 SLC2A8 SLC1A4 CASD1 NR3C1 CIB2 MAOB FGF10 TRIM65 ZBTB20 TUB FCHSD2 TMEFF2 RASGRF1 KLHDC2 EPOR LRCH1
DGKE FGFR2 TANC1 NPTX1 BAIAP2L1 GJC2 ZNF354A LRRC36 PCDHB11 GALNT17 FAM171A2 SH3D19 IDE DOCK4 SMS C8orf74 SETD7 ARHGEF6 COBL CTHRC1 AQP7 PDGFD TTC16 TBC1D30 CD59
SRPK2 KIAA1549 DRC7 AGRP TBC1D2B SLC48A1 TRPM6 DIP2B CCDC85B ZNF354B NHSL1 QSER1 BIVM IQCH BNIP3L FGF1 SDR39U1 AK3 ZEB1 ATP6V1B1 CUX2 TDRD9 UTS2 RGMB CRAT

Study: GSE44445
Link: http://www.ncbi.nlm.nih.gov/geo/query/acc.cgi?acc=GSE44445
